Set: MGS627 Human old vast lat trained v sedentary GSE9103
Species: Homo sapiens
Database: Enrichr library SysMyo Muscle Gene Sets
Study: GSE9103
Set type: genes differentially expressed in disease samples or models against controls
Resource: http://sys-myo.rhcloud.com/

Up-regulated or higher (18):
- CKB (creatine kinase B)
- SLC25A11 (solute carrier family 25 member 11)
- LINC03122 (long independently transcribed non-coding RNA 3122)
- PPIF (peptidylprolyl isomerase F)
- VEGFB (vascular endothelial growth factor B)
- RP11-457K10.1
- MT-ND5 (mitochondrially encoded NADH dehydrogenase 5)
- DHRS11 (dehydrogenase/reductase 11)
- ATP5MC3 (ATP synthase membrane subunit c locus 3)
- RPS27A (ribosomal protein S27a)
- COQ3 (coenzyme Q3, methyltransferase)
- CADM1 (cell adhesion molecule 1)
- ATP5MC1 (ATP synthase membrane subunit c locus 1)
- MPC1 (mitochondrial pyruvate carrier 1)
- EPAS1 (endothelial PAS domain protein 1)
- SLC38A1 (solute carrier family 38 member 1)
- GSTK1 (glutathione S-transferase kappa 1)
- GOT1 (glutamic-oxaloacetic transaminase 1)
